Organism: Homo sapiens
Source: Harmonizome dataset CM4AI KOLF21J CRISPRi Gene Perturbation Atlas
Set type: gene perturbation
Association: gene-gene perturbation associations by differential expression of gene A following perturbation of gene B
Measurement: gene expression by RNA-seq

Increased expression (260):
SLC5A9, KCNJ2, IMP3, SSTR5, CA1, OR51D1, SLC39A7, SERF1A, ARSI, CA3, BHLHE40, NOTUM, LCN12, CSTL1, VSTM2B, CHRNG, PTX3, SLC16A11, PRELP, NXPH4, EPPIN, PCDHB6, PCDHB7, PKP1, CAPNS2,
KRT24, SH2D6, RGPD3, PSCA, SGCG, FARSA, BTBD18, PRSS21, GPD1, VWC2L, TMEM81, ANPEP, CLNK, SERPINC1, RP1, DNAH8, LEP, NWD2, CRX, CRIP1, MMP20, TAS2R19, CHD5, MYO16, LGALS2,
SULT6B1, OVCH1, ETV7, TNFSF4, SLC22A4, GREM1, SRMS, ADAMTSL4-AS2, GBP4, ST6GALNAC2, FKBP6, CLDN14, ALX3, KRT80, FMOD, GIPR, CSGALNACT1, BDKRB2, GRAP, OR52E4, CES4A, NECTIN4, NOTCH2NLB, RAMACL, RHEX,
ACP7, ODAPH, DEFB131B, PLAAT2, TTLL13, ANGPTL8, GPAT3, PNMA8B, H2BC1, PCP4L1, SPATA22, SCRT2, CYP3A7, GAPDHS, FAM43B, VSX2, LTBP2, PCDHB10, RAB44, SLC22A16, TMPRSS11D, HRH4, HMGCLL1, NHLRC1, TLR7,
CYB5D1, LTB, NPIPB7, PLEK2, FGFBP1, STARD6, MTMR11, SASH3, CCR8, NPFF, C1QTNF5, SH3TC2, INHBC, PTPN7, EREG, ANKRD63, NOX3, BPIFB1, LAIR1, SERINC4, C11orf16, CD5L, CD53, GABRR2, TLR10,
GRK7, LYG1, C2CD4A, SOWAHD, CLIC5, IGFBP7, SLC13A1, OXGR1, OR56A3, TESPA1, EFCAB8, SV2B, CAGE1, ENTPD3, OR2F1, ERF, CLEC4A, LOXHD1, SLC25A34, TSPAN19, SERPINB4, MEPE, ADAM18, FKBP1C, LRRC24,
TF, IGSF6, MS4A1, CHI3L2, COL17A1, ALS2CL, PCDHA13, KLK6, ASTL, SPATA9, EPHA10, SLCO2B1, PHACTR3, STMND1, GBA3, GALNT15, KRT17, ZNF471, EIF3C, TRPM1, SULT2B1, RERGL, PDCD1, CERCAM, ROM1,
WFDC10A, ADGRF1, ALOX5AP, ADH1A, ACKR2, PRAP1, GP1BB, CCL27, CPM, FCAR, CARD6, RSAD2, GNA14, SUN3, FNDC1, TUBAL3, IL10RA, ENDOU, FKBP10, TUG1, RNF168, DYDC2, NCBP2AS2, SOX10, TMEM31,
ZFP3, VILL, LOC114841035, C1orf202, OAZ1, TAGLN, RAB39A, H3C4, SHC2, MMAA, ACAD11, AKIRIN1, PDCL3, TM7SF3, H3-3A, TRMT1, C17orf58, LIMD2, FZD4, SLC27A2, PPP3CB, TMEM259, RASA2, SBDS, EXOSC7,
CHAC1, ZHX2, MOSPD1, SRI, DDX10, TSFM, PYGL, ETV4, PANK1, TMED5, NSD3, ECE2, NFATC3, KLHL14, RPL7A, XPO7, ZNF821, DYNC1I2, YWHAQ, CHPF, CLIC1, MIPOL1, RAPGEF3, PPP1CC, MELTF,
RPL3, RNF113A, ZNRD2, RGS6, SBF1, UBE2V1, BRAT1, MAGOH, CAPN15, RBM42

Decreased expression (104):
KDM2A, SNX29, ZNF518A, ZSCAN23, ETAA1, ZNF764, FYTTD1, SNAI3, TET2, SLC16A6, NAT1, HYI, GASK1A, LCK, SENP6, PCYT1A, DNAJB5, PLEKHG4B, FGF22, TBX6, CD7, DGKG, MBLAC1, SPX, PGBD4,
MRPS34, CD79B, MAGED4, SMC1B, TAS2R30, F7, HCRTR2, PEX19, C10orf105, CD248, TMEM139, DRC5, ZCCHC18, MATCAP2, CFAP77, PCDHA11, LMOD1, ADAP1, GPR146, XRCC1, TLCD3A, TCIRG1, TULP2, SAMD14, WDR64,
CCDC158, SLC12A1, CXCR4, KCNJ10, SLC16A14, ZNF624, SLBP, SEMA3C, SUMO3, RALGAPA1, ZNF135, CREBL2, ROBO3, NCALD, DLST, GPRC5C, FASTKD3, CBY1, PLCG1, RAB1A, COA4, PDGFRA, PTPRN, HLA-DQB1, CADM3,
SLC25A30, TPD52, MFN2, XKR5, CDO1, MAK16, NOL10, ZSWIM3, BRAF, ZSCAN5A, SAMD4B, ATP5PD, HSD17B12, IL1RAPL1, CNKSR1, LRRC75B, PZP, ZNF570, ZNF343, SOX3, HDHD5, ARPP19, TMEM260, C5orf63, MAPK10,
SELENON, ZCCHC17, PHLPP1, ZBED8

Set: MYOD1
myogenic differentiation 1. This gene encodes a nuclear protein that belongs to the basic helix-loop-helix family of transcription factors and the myogenic factors subfamily. It regulates muscle cell differentiation by inducing cell cycle arrest, a prerequisite for myogenic initiation. The protein is also involved in muscle regeneration. It activates its own transcription which may stabilize commitment to myogenesis. [provided by RefSeq, Jul 2008] (NCBI Entrez Gene Database, 4654)
